Organism: Homo sapiens
Source: Enrichr library RNAseq Automatic GEO Signatures Human
Set type: genes differentially expressed between conditions of a GEO RNA-seq study

Up-regulated or higher (250):
ABCC1, ABHD17C, ABR, ADD1, AGPAT3, AIF1L, AMOTL1, ANKRD33B, ANKS1A, ANTXR1, AP3M2, APOL2, ARHGAP22, ARHGAP35, ARHGAP8, ARHGEF10, ARHGEF28, ARHGEF3, ARMH3, ARRB1, ASAP1, ASXL1, ATG4A, ATP8B3, ATXN2,
AUH, B3GALNT2, B3GLCT, BLTP2, BRD1, BRI3BP, BTBD9, C1QTNF3-AMACR, CABIN1, CACNA1H, CAMK1D, CARS2, CCDC174, CCDC3, CCDC93, CDC25A, CDC42BPB, CDH24, CEP192, CHSY1, CLCN6, CLEC16A, CLUHP3, CMTM7, COBL,
COL12A1, CORO2A, CRIM1, CTNND1, CUL3, DAZAP1, DCAF1, DENND5B, DGLUCY, DHPS, DIP2A, DNAAF9, DOCK7, DOCK9, DOP1B, DPYSL5, ELOVL6, ENAH, ENOSF1, EPB41L1, ERGIC1, ETV6, FAM120A, FAM120AOS, FAM157A,
FBXO41, FOCAD, FRMD5, GALK2, GFOD1, GGA2, GIGYF2, GINS4, GPR107, GREB1, GRINA, GTF2F2, HECTD4, HIPK2, HMGA2, HOMER1, HPSE, HS6ST1, HTR1D, HUWE1, IGF2BP2, IL18BP, INPP4B, INPP5A, ITGA6,
JARID2, KAZN, KCNAB2, KDM4C, KDM6A, KIAA1671, KIF4A, KLF13, KMT2C, LAMC1, LCMT1, LDLRAD3, LHFPL2, LIMD1, LPCAT1, LRBA, LRP6, LRP8, MACROH2A1, MAP1B, MAP4, MAST2, MCUB, MEAK7, METAP1D,
MFHAS1, MGAT5, MICAL2, MICAL3, MINAR1, MLXIP, MSI2, MSRB3, MTARC2, MTHFD1, MTHFS, MYO9A, NAA15, NACC1, NACC2, NAP1L4, NBAS, NCOR1, NCS1, NEK6, NEU3, NHSL1, NOTCH2, NPAS2, NPLOC4,
NSD2, NUAK1, NUDT3, NXN, ONECUT2, PAAF1, PACS1, PACSIN2, PARD3, PCID2, PCNX1, PHLPP1, PI4KAP2, PIAS2, PIKFYVE, PLEKHB2, PLK4, PODXL, PPFIA1, PPIP5K1, PRKCH, PSMD2, PTPN9, PTPRK, RAB11FIP5,
RALGAPA2, RAPGEF1, RAPGEF2, RASA3, RNF121, RP11-206L10.2, RP11-274B21.2, RP4-669L17.8, RPTOR, RUFY1, RUNX1, SAMHD1, SCARA3, SCARB1, SEL1L3, SEMA6B, SEPTIN10, SH3D19, SIPA1L1, SIPA1L3, SLC25A13, SLC25A17, SLC35E2B, SLC7A1, SMARCC1,
SMG7, SMUG1, SND1, SPATS2, SPTBN1, SSH2, SULF2, TAF1, TAF3, TANC1, TANC2, TASOR2, TBC1D30, TBC1D4, TBC1D5, TBK1, TCF7, TEC, TENM3, TERT, TET3, TEX2, TIAM1, TIMMDC1, TMC5,
TMEM131, TMEM164, TMEM181, TNRC6C, TRIM35, TRRAP, TULP4, UBE2R2, UCP2, UFD1, VAV2, VPS53, WASF2, WASHC2C, WDR70, WNK1, WNK2, WWC1, WWC2, YY1AP1, ZHX1, ZNF185, ZNF283, ZNF746, ZNRF3

Down-regulated or lower (250):
AADAC, AADACP1, AC013268.3, AC112229.1, AC241377.1, ADM5, AGER, ALAS1, ANKRD19P, AOC2, AOC3, APOE, APPL2, ARLN, ASNS, ASPNAT, ATAD3C, ATF3, BCL6, BCL7A, BLTP3A, BMF, BNIPL, BRD2, BTG1,
BTG2, BTN3A1, BTNL9, C20orf204, C22orf39, C6orf62, C8orf44, CAMK2N1, CASP4, CCDC62, CCN1, CCN2, CCNL1, CD55, CDK12, CDK5R1, CDKN1A, CDKN2B, CEACAM19, CFAP53, CLDN15, CLPX, COL11A2, COL4A5, COL7A1,
COX20, CRYGS, CSTF3, CTSK, DDX42, DGUOK, DNAAF1, DPH5, DRAM1, DUSP4, DUSP6, EDN1, EFNB2, EIF1B, EIF4A2, ELF1, ELK3, EPC1, ERCC6, EXTL2, F2RL1, FBXL2, FCER1G, FNDC7, FOSL2,
FOXD4, FOXD4L5, FUCA2, FUNDC2, GABARAPL1, GABPA, GADD45A, GART, GCNA, GMEB1, GOLPH3L, GPD1, GPRC5A, GRIN2C, H2AC25, H2BC21, HAP1, HMGCL, HOXB5, HOXB6, IGF2BP3, IL3RA, ITGA2, ITGB1P1, KANSL3,
KAT6A, KCND1, KIAA1191, KLF5, KRTAP3-1, KRTAP4-11, LAMB3, LAMC2, LATS2, LEAP2, LIG4, LIPT1, LRRC37A3, LRRN4CL, MASP2, MCL1, MED17, MFAP1, MPLKIP, MPZL3, MR1, MRNIP, MRPS31P5, MSH4, MYL12A,
NBPF20, NCEH1, NLGN3, NOCT, NR2F2, NUP50, ONECUT3, OSGIN1, P2RY11, PHF20, PIGW, PJA1, PLAGL2, PLCXD2, PLK2, PLPP5, POGZ, POLR2A, PPAN-P2RY11, PPM1D, PPP1R15A, PRDM1, PRKAB2, PRKAG1, PRRC2C,
RASIP1, RBBP6, RDH11, RND3, RNF146, RNF225, RNF6, RNMT, RP11-159D12.5, RP11-286N22.8, RP11-309L24.4, RP11-432B6.3, RP11-446E9.1, RP11-694I15.7, RPL23AP7, RPL37, RPS4XP16, SAP18, SAV1, SBSN, SDC4, SDHAF3, SENP3-EIF4A1, SERF1A, SERF1B,
SERPINB5, SERPINE1, SESN1, SGK1, SKIL, SLC16A14, SLC2A3, SLFN5, SNIP1, SNRNP27, SPON1, SPRING1, SPRY4, SRXN1, STT3A, STX11, TAF13, TAF7, TBX3, TERF2IP, TFAP2A, THEM4, THSD1, TK2, TMED6,
TMEM81, TNFAIP3, TNFRSF10A, TNFRSF10D, TNNT2, TP53INP1, TP53INP2, TRIAP1, TRIP11, TRMT11, TSPYL2, TSPYL3, TTC17, TTC9, TXNRD1, U2AF1, UBA5, UMAD1, UTP3, VPS45, VPS72, VRK1, WBP4, WNK4, WNT8B,
WWTR1, YBX3, YEATS4, YJEFN3, YPEL5, ZBTB21, ZBTB39, ZCCHC3, ZFP36L1, ZKSCAN1, ZNF177, ZNF227, ZNF28, ZNF281, ZNF286A, ZNF317, ZNF329, ZNF34, ZNF468, ZNF551, ZNF559, ZNF611, ZNF706, ZSCAN31, ZXDB

Set: Rna-Sequencing Profiles Affected Casc9 GSE125648 1
Study: GSE125648
